GSE157904 2 V 1 DOXORUBICIN MOUSE
Mus musculus, Enrichr library RummaGEO DrugPerturbations 2025

Study: GSE157904
Set type: genes differentially expressed after treatment with a drug or compound
Resource: https://rummageo.com/

Up-regulated or higher (164):
Frrs1, Ctnnal1, Tspyl4, Rps7, Eif4b, Egln3, Rasgef1b, Hfe, Ankzf1, Apold1, Fus, Fam20c, Mplkip, Aen, Echdc1, Irs2, Tpra1, Ercc5, Harbi1, Clec1a, Cdkn1a, Rbm14, Cited2, Dach1, Adgrf5,
Cebpd, Gdf15, Msrb1, Pecam1, Scly, Crem, Adamts1, Nudt4, Tubb4b, Gcnt2, Gadd45b, Eda2r, Fzd6, Ube2g2, Rxylt1, Crlf1, Nfyb, Ddit4, Mrnip, Nkx3-1, Arhgap27, Snta1, Pspc1, Fbn1, H1f4,
Tcim, Fam107a, Lcmt2, Ccdc163, Ei24, Dyrk3, Acer2, Tubb2a, Slc16a13, S1pr1, Ucp2, Zfp622, Lrrc4, Ube2ql1, Errfi1, Stk17b, Hnrnpa1, Rnf169, Sik1, Fam181b, Fas, Tent5a, Fam110a, Maff, Ppm1e,
Jrk, Depp1, Tnfrsf10b, Rbm45, Fzd3, Prelid3b, Frat1, Sprtn, Sema6b, Exoc8, Timm10, Dcxr, Irf2bp2, Efnb1, Slc30a1, Polr3a, S1pr5, Ccn2, Ddias, Csnk1g1, Plpp6, Phlda3, Stc1, Gtse1, Wipf3,
Col4a1, Polk, Armcx5, Snrnp35, Cep170b, Gtpbp8, Slc16a6, Atoh8, Rhob, Uts2r, Vopp1, Plpp1, Xpo1, Otud1, Tyw2, Sesn2, Fastkd5, Bmp6, Adgrl4, Lipa, Bcl7a, Per1, Nr4a1, Ttc19, Kctd1,
Marveld2, Slc25a5, Mybl1, Ndnf, Fosl2, Ciao2b, Btg2, Gmnn, Arvcf, Rbm12, Bola3, Trp53inp1, Rita1, Odc1, Zgpat, Dnaja4, Apaf1, Bbs12, Bend4, H1f2, Pced1a, Fam161b, Klf4, Emd, Slc43a2,
Dffa, Tmem258, Epha4, Enc1, Ankrd63, Kcna5, Igsf9b, Mrtfb, Akr1b1, Klhdc7a, Htra4, Slc35g1, Gfpt2, Pus3

Down-regulated or lower (381):
Gtf2i, Adm, Nfia, Rrp8, Trim54, Chd4, Bpnt1, Plekhm2, Pcdh12, Camk2d, Hk2, Fbxw7, Cdc14b, Dnmt3a, Slc39a8, Adamtsl5, Thsd4, St6galnac6, Phldb1, Blk, Nalcn, Kbtbd12, Bnc1, Chd2, Lmod3,
Tns2, Rcor3, Slc1a4, Limch1, Bhlhe41, Lix1l, Eif4e, Rfwd3, Art1, Celf2, Btbd6, Clip2, Per2, Ddr1, Alkbh4, Spry2, Lrrn4, Epor, Shld1, Nrg2, Midn, Drc8, Upk1b, Lims1, Srsf1,
Tmem221, Fmod, Kcnk2, Gypc, Hlf, Armc2, Kcnj11, Cacnb2, Cstf2t, Myl7, Adamts15, Itgb6, Osbpl5, Pstpip1, Atf1, Inmt, Aspa, Hspb7, Ank3, Col6a5, Pde11a, Asb10, Kdm8, Gcnt1, Bcl11b,
Fgfbp1, Pfas, Gna12, Oplah, Slc8a1, Slc37a1, Stard7, Lancl2, Fyn, Rnf166, Kif6, Lfng, Pithd1, Cyp2s1, Fnbp1, Pacsin3, Tef, Muc16, Lmod2, Tra2b, Nrf1, Lamb3, Glrx, Ecrg4, Svil,
Plcg2, Meak7, Ubtf, Aplnr, Cfb, Sugp2, Bcl7b, Prkce, Kirrel2, Bicc1, Togaram2, Nppb, Slc25a22, Gng7, Tcerg1, Ldb1, Lrfn4, Plec, Plxnb1, Egf, Dok7, Rnf220, Idh1, Sox12, Smarcd1,
Myo9b, Jup, Crb2, Scn4b, Nckap5, Klf12, Rnf207, Hdac4, Atxn1, Kcnh2, Ifngr2, Cradd, Rbbp6, Dip2c, Kif26b, Dact3, Psmd3, Opa3, Ppfibp2, Polr3d, Ipo13, Msln, Mylk4, Smim5, Tmem106b,
Extl3, Cxcr4, Irx4, Ano9, Cx3cr1, Pde7b, Actr3b, Esrrg, Agpat2, Tfeb, Cacna1c, Dgat2, Tmem116, Ppp1r3b, Aebp1, Tat, Hsd11b1, Chkb, Scn4a, Synpo2l, Bst1, Cyp26c1, Plekha6, Carns1, Lgi1,
Cd274, Nr0b2, Rhobtb1, Kcnk3, Sema6c, Entpd5, Cadps, Mitf, Prune2, Fam131a, Arhgef10l, Slc26a3, Speg, Casz1, Rubcn, Rasl11b, Asap3, Isca1, Cxxc5, Gpc3, Hpn, Ankrd33b, Hcn4, Adamts7, Gab1,
G0s2, Pik3r2, Cplx3, Cux2, Mycn, Ets2, Rtn4r, Rcor2, Asb2, Nacc2, Sbk1, Faap100, Inka2, Ano4, Spc24, Fads3, Camk2g, Ahnak, Stum, Dhx37, Tcap, Fgf13, Plxnd1, Erbb3, Cyb5r2,
Lrg1, Smtnl2, Pank1, Scaf4, Ppp1r13l, Ptgr3, Tsc22d4, Tmem130, Srrm4, Dnajb5, Morn4, Cd28, Lrrc20, Lrrfip1, Fblim1, Trmt5, Mical3, Rsrc2, ZNF213, Rarg, Pbx1, Gpr157, Slc26a6, Grm1, Zfyve21,
Slc1a5, Cc2d2a, Mmd, Nfic, Cdkal1, Mef2c, Asb5, Srsf10, Elfn2, Dhrs3, Slc22a3, Ttc7, ZNF395, Nfix, Arhgap9, Tmem41a, Coa7, Cpn2, Rarres2, Osbpl6, Zfp629, Rapgef4, Slc44a2, Tlcd5, Xcr1,
Mid1ip1, Nkain4, Sesn1, Mlf1, Zfp28, Ccdc69, Kcnq1, Stk39, Ankrd1, Eea1, Atp11a, Tnfaip8, Tekt1, Zbtb4, Tbx3, Pcif1, Cftr, Ablim2, Cobll1, Fbxl17, Trim16, Dact1, Lrrc10, Lrrc2, Twf2,
Rbfox1, Asb15, Sv2a, Kmt2e, Lrrc4b, Rbm20, Pde4a, Slc25a29, Plcd3, Plekhh3, Ephb3, Zbtb7b, Trim63, Phactr1, Raf1, Ddit3, Lratd2, Il15ra, Gpm6a, Tmem117, Scin, Kcnn2, Smarca2, Synj2, Lrrc14b,
Rasl12, Qki, Gpr158, Tacc2, Vav2, Fcer1g, Pheta1, Pitpnc1, Epn3, Cybrd1, Prdm1, Tnfaip2, Trip10, Rflna, Hr, Pfn2, Lrrc15, Trpc3, Myo18a, Samd4, Mmp15, Psma1, Gpsm1, Kifc3, Il10rb,
Wfdc2, Kank2, Mov10, Ackr3, Usp54, Adamtsl4, Adcy6, Banp, Rbm5, Cdh4, Clcn1, Tmem82, Anks1, Llgl2, Crhr2, Dedd2, Tmod4, Gstt1, Etv3, Upk3b, Nr1d2, Rassf8, Arl4d, Zkscan17, Scaper,
Eef2k, Prr33, Rin2, Sox7, Dbp, Nfyc
